# BC-26-LE04_1uM

Organism: Homo sapiens
Source: Harmonizome dataset NIBR DRUG-seq U2OS MoA Box Gene Expression Profiles
Set type: drug perturbation
Association: gene-drug perturbation associations by differential expression of gene following drug perturbation
Measurement: gene expression by RNA-seq

Dose=1uM, Venlafaxine, 5-HT Reuptake Inhibitors;Norepinephrine Reuptake Inhibitors targeting SLC6A2, SLC6A4 (Novartis, 5656)

Increased expression (83):
LSM7 GAPDH PPDPF MVP NDUFA9 SNRPA LMNA RHOG ASL KRT17 RPS18 SEC61A1 TRAP1 NDUFS5 PHPT1 LGALS1 EIF5AL1 RPL37A NDUFB10 KEAP1 TPM2 MFAP2 BUD31 RPL18 BCAR1
TNNI3 RPLP2 RPL28 POLR2E HSPB1 HSD17B10 NUDT1 WDR13 MAP7D1 ZNF213 VPS28 MANBAL PRPF8 TMEM9 CDC20 TIMM17B NDUFA11 COX8A RPL18A KLHL25 PLXNB2 RAD9A EEF1A2 RBM38 CTSD
HMGA1 TIMP1 FXYD6-FXYD2 ATOX1 SNX8 NDUFV3 MOV10 TMEM132A RPL38 GALE MRPL30 NPIPA2 MAP1S UBL7 SNRPB CDC34 GSDMD ZDHHC8 ROMO1 SHISA5 CCT7 FIBP TAF6 PPP4C RPL15
YTHDC1 TSPAN17 RABAC1 TRPM2 TK1 SYTL1 ZNF34 HDGFL2

Decreased expression (241):
MAGEA3 CNOT7 JPT1 CNBP MAGEA1 TAF1D ZNHIT3 SRSF3 RPS8 YBX3 EIF4G2 CDK6 TMSB10 RPS6 HEBP1 FDX1 FTH1 TPT1 NDUFAF8 DESI2 RPL23 RPL11 EEF1E1 FUNDC2 PCLO
DUT MRPL15 TMEM45A RPS12 SERINC3 RPL4 RPL9 CASP4 EIF1 SERF2 TBC1D14 TENT4A COA4 RTN4 HNRNPC LTV1 XPO1 NCOA3 BEX2 MAGEF1 MAGEA12 RPL12 TXNL4A INTS10 EPC2
AP3S1 HIGD1A LTAP1 TIMM22 TARDBP DTD1 PFN2 PRAME CCT6A SRSF7 WTAP SNRPC TXNDC5 RPS27A TMSB4X STYX MYO19 NENF RPL36AL SRSF9 RPS20 KNSTRN FAM107B CWC15 SLC25A5
CHCHD1 DEK CTCF SRSF2 SNX5 CIAO2A BANF1 UQCRQ RPS3A KHDRBS1 SMYD2 SSTR2 RPS4X ACTG1 SEPTIN7 USP30 TMEM98 ARL6IP1 TMEM59 ERH BTN3A3 API5 SLC25A51 FUNDC1 ASRGL1
PGK1 SBDS RWDD2B PPIF MAP3K13 MED19 TPM1 MAP2K1 GHITM TBC1D20 SVBP CDC42 NPC2 ARHGEF7 KTN1 GNPNAT1 EPM2AIP1 SPECC1 MPLKIP NCKAP1 RPS17 REPS1 RPL13A PTTG1IP SMG1
VPS13D RSPH9 CNEP1R1 PRDM2 TMED10 CLCC1 TMEM25 ARPP19 SMIM12 MPC2 RALA S100A10 MN1 RPL23A PRPF38A RAB5IF PDZD11 C14orf119 GNAS COTL1 CNIH1 LSM1 SLC20A1 TMSB15C COX7A2
SF1 DGUOK NME7 BOD1 RAB32 TFRC WDR27 ALKBH1 DR1 TSPAN6 LIN28A MYCBP2 STAM2 ATP5PF ZNF26 HNRNPR RPS13 ADGRA3 RCHY1 TMA7 COX5A CCDC88B ATP5F1B TXNDC11 MRFAP1
ARPC1A TBPL1 MTCH1 HERC2 RBX1 HOXB7 EEF1A1 CMTM3 MLLT11 KRIT1 CMPK1 RPL7 USP21 SLC20A2 PPP2R5C CERS6 PRDM15 RPL27A PSEN2 NBEAL1 SAV1 WDFY3 GMNN BTBD10 MACF1
BCAP31 ARMC10 ARMC1 ERBIN DLC1 BNIP3 CDK4 CYB561D1 DBI PRDX3 RBPJ TCTN3 SLC35D2 OCIAD1 PYURF TRERF1 EIF5 PSMG3 C18orf32 SMAD5 EPDR1 STMN1 DNMT1 SDHC YBEY
GLO1 TAF9 RNF7 SLC39A14 ZNF410 TPGS2 OSBPL10 YWHAH SOCS5 GNG12 SUGT1 RHBDF2 PABPC4 RPS24 GRB10 DERL2

Link: https://pubchem.ncbi.nlm.nih.gov/compound/5656
